Organism: Homo sapiens
Source: Harmonizome dataset LINCS L1000 CMAP Signatures of Differentially Expressed Genes for Small Molecules
Set type: small molecule perturbation
Association: gene-small molecule associations by differential expression of gene following small molecule perturbation
Measurement: gene expression by L1000 assay

Increased expression (23):
FDFT1, H1-0, SCD, TNS3, MKNK1, EMX2, CCNB1IP1, SLC7A5, HMGCS1, HERPUD1, PTPN6, DHCR7, GAA, MTA1, HPGD, INSIG1, LDLR, ASNS, PSAT1, SERPING1, CALML3, DDIT4, ME1

Decreased expression (37):
1060P11.3, ADD3, ADGRF5, AKAP12, ANXA1, CBFB, CD36, CD44, CYP4B1, DLK1, EPCAM, ETS2, F2RL1, HOMER1, HS2ST1, ICAM2, ID1, IGFBP5, ITM2A, LRRC17, LXN, MAN1A1, MGP, MPZL2, MYBL1,
NPY1R, NR2F2, RGS4, RGS5, SCG5, SFRP1, SHC1, SMS, SNAI2, SPOCK1, TMT1A, TUBB6

Set: BRD-K30523950_-666_VCAP_6.0_h_10.0_um
